Organism: Homo sapiens
Source: Harmonizome dataset LINCS L1000 CMAP CRISPR Knockout Consensus Signatures
Set type: gene perturbation
Association: gene-gene associations by differential expression of gene A following perturbation of gene B
Measurement: gene expression by L1000 assay

Increased expression (250):
RPS4Y1, LCN2, CYP1B1, PDZK1IP1, SNCA, PCP4, EIF5A, GMPR, ANO10, MDK, PRAME, IDH2, TMEM158, AKR7A2, ABCC4, OLFM4, CXCL12, DCXR, IFI6, REG1A, FGFR3, LTF, CASP2, TFF3, NIBAN1,
KDM5D, IPO13, PRKAR2B, TECR, IL7R, ALOX5, BIN1, DPEP1, SPOCK1, EIF1AY, TUBB2A, UROD, HTRA1, PYGB, GPX2, BBLN, ACP3, MAD1L1, PPDPF, NTS, KLK11, PRKCA, CNP, PRUNE2, DCT,
FXYD2, TCN1, SLC6A8, PDLIM4, PYCARD, TARP, ENO2, SLC25A11, KIAA0930, TOR3A, CCL5, GARS1, TM7SF2, CCL20, NEFH, TSPO, IFI35, CFB, ANPEP, TTC38, NKX3-1, BASP1, PUF60, CHST2, CDT1,
FLOT2, RTN1, EPHB2, AOC1, SLC25A1, TRIB2, OGFOD3, IGFBP5, HBZ, WNT5B, HEPH, PF4, PLK1, AKR7A3, PPP1R3C, PPP1R7, COPG1, NDRG1, FASN, AHNAK2, RGS4, TSPAN4, FKBP9, FADS1, ICAM2,
LST1, MYBL2, ARPC4, STUB1, CRISPLD2, PLOD2, PKM, KAT2B, HERC6, FGR, RCAN1, S100A9, EMP3, DES, LTBP2, LRP3, CYBB, SMTN, TIMM22, PHLDA2, ZDHHC4, TMEM164, REG1B, PLAAT4, TST,
NEO1, GTPBP1, SDC1, MICALL2, S100A12, TEAD4, ISYNA1, CYBA, SLC5A1, SCAND1, AP2S1, DLK1, TIMM9, PLBD1, TFPT, COG4, THY1, CDC45, GREM1, SPON2, RNF144A, CLIP3, NBL1, VOPP1, CD3E,
DHCR24, EPHB6, HBD, PRR5, NMU, BLVRB, ZIC1, REX1BD, DEGS1, POLD1, WNT5A, BCL7C, CCNF, VAV3, YKT6, HNRNPL, CNN1, RGS10, FST, FLNC, CELSR2, PCGF2, INTS1, RNF187, ATP5F1D,
PHGDH, ALAS2, DDX11, ELOVL6, GPI, MPP1, SPCS3, IL2RG, PRKACB, ZBTB18, P4HA1, NME4, TGFB1, RNASE6, PALM, ERCC1, ATP2A3, VEGFA, STEAP1, BIRC5, SLC3A1, FGL2, MYBL1, SLC7A1, PCOLCE,
ECHS1, MSRB2, PFKL, APOBEC3G, SCAMP4, NANS, FCN1, LGALS4, PDZRN3, RUVBL1, SRM, TCL1A, ENTPD6, SNX6, TUBA4A, GLUD1, TGFA, HDAC9, HGH1, SERPINB6, RARRES1, SRD5A1, GPR137B, BGN, CREB3L1,
GCAT, MFAP3L, CLTB, ITGA5, CD38, NPY, DDIT4, HACL2, SLC39A4, ZNF580, GJA1, VCAM1, TSPAN8, WFS1, PMEL, SYNGR3, NOSIP, ALDH4A1, LGALS2, NQO1, DACT1, TPM2, CST7, LEF1, ARAF

Decreased expression (250):
GAPDH GNAS MAP7 FABP4 TIMP3 XIC IFI27 SRSF1 ITGA6 PRNP TGFBR2 RGCC TM4SF1 ANXA3 CD55 ZBTB35 CRK CCNA2 EIF4G1 ADGRF5 KRT7 CLDND1 S100A2 MSX1 CCN2
TMEM230 ZNF281 TENT5A GUSBP3 MIR22HG SFTPB HACD3 ANOS1 KLF6 CLEC2B RBMS1 HSP90AA1 MYO1B TMEM100 EXOC5 ELL2 MGP TACSTD2 HMBOX1 HOPX SOX4 RAD23B CAVIN2 TRAM1 EFHD1
IL6ST SCARB2 NFKBIA EMCN EMP1 ADAM10 ANO1 CAV1 MCL1 FAM120A CTTN PNN EZR MYO5C ARHGDIB NPR3 RAB1A KIF14 CAPRIN1 CSNK1A1 GSTA1 UBE2H CALCRL ADH1B CKS2
HSPB8 GASK1B CCL14 ATP6V1C1 PON3 SFTPD GDE1 CD93 FABP5 IFNGR1 CREBZF EIF5 NDNF FZD6 CASK NPM1 VAMP8 MNAT1 PHACTR2 SRSF10 ID2 RHOBTB3 MEX3C TSPAN13 NKX2-1
NNT NEAT1 HSPD1 PODXL SLC39A6 LRRFIP1 EPAS1 PRDX1 NBPF10 SRSF5 SERPINB5 MECOM SCGB1A1 FADD MTUS1 PAWR ID3 DLG1 ZNF165 PSMA3 MARCHF7 SLC39A8 MRPS28 CDH5 SCAMP1
RHOA TFDP1 PPFIA1 ATP6V1G1 S100A10 PPARG CTSC CXADR RASA4 LEPROT F2RL1 ZDHHC11 DYNLL1 RDX MYC ARHGEF3 MOB4 CYP4B1 TAF9B ACTB LAMP3 GABPB1 ARHGAP29 SERINC1 HIPK3
RASSF2 ETV1 HDGFL3 CAV2 YIPF5 CUX1 EGFL6 PPP4R3A CXCL13 RAB9A ZNF207 ITM2A UBXN7 ZWILCH NEDD9 SETD5 PEG10 PBK DPP8 SELENOT KRT17 DSTN GPR87 SLIT2 DUSP1
HSD17B6 PALLD DCTN6 PMAIP1 SFTPC SPARCL1 DNAJA1 MAN2A1 PSMA1 SLPI SELE SPTBN1 EFNA1 MLLT10 INSR RAPGEF5 EML4 ABLIM1 ETS1 RNF146 TMOD3 NIPBL EMP2 GNA13 F2R
RNFT1 LMAN1 MED6 ADIRF TRMT11 SPRR3 YIPF6 CA2 TAF9 EDNRB DLST SPRY1 GTF2I SIX1 CPM MFAP4 CD34 BAALC USP34 CHMP5 PPP2CB MET CCNG1 VEGFD MRPL18
ABCG1 TNFSF10 OSMR NCOA3 CNIH4 FCN3 SF3B1 ETS2 UTRN ID1 ERG RCHY1 RBM3 RPS6KA3 ABHD17B PTPN13 GSN HSPE1 THBD MRPL42 DDX21 DNAJC12 IL13RA2 PERP ARL6IP5

Set: SMAD2
SMAD family member 2. The protein encoded by this gene belongs to the SMAD, a family of proteins similar to the gene products of the Drosophila gene 'mothers against decapentaplegic' (Mad) and the C. elegans gene Sma. SMAD proteins are signal transducers and transcriptional modulators that mediate multiple signaling pathways. This protein mediates the signal of the transforming growth factor (TGF)-beta, and thus regulates multiple cellular processes, such as cell proliferation, apoptosis, and differentiation. This protein is recruited to the TGF-beta receptors through its interaction with the SMAD anchor for receptor activation (SARA) protein. In response to TGF-beta signal, this protein is phosphorylated by the TGF-beta receptors. The phosphorylation induces the dissociation of this protein with SARA and the association with the family member SMAD4. The association with SMAD4 is important for the translocation of this protein into the nucleus, where it binds to target promoters and forms a transcription repressor complex with other cofactors. This protein can also be phosphorylated by activin type 1 receptor kinase, and mediates the signal from the activin. Alternatively spliced transcript variants have been observed for this gene. [provided by RefSeq, May 2012] (NCBI Entrez Gene Database, 4087)
Link: https://ncbi.nlm.nih.gov/gene/4087
